ARX_KO_GSE12609_3_mouse_brain (subpallium, Pou3f-expressing cells)
Mus musculus (genes given as human orthologs), Harmonizome dataset GEO Signatures of Differentially Expressed Genes for Gene Perturbations

Study: GSE12609
Link: http://www.ncbi.nlm.nih.gov/geo/query/acc.cgi?acc=GSE12609
Set type: gene perturbation
Association: gene-gene associations by differential expression of gene A following perturbation of gene B
Measurement: gene expression by microarray

Increased expression (268):
CLCN3, ESRP1, TAF1C, IL4R, KLC2, ADGRE1, KCNMB2, LYZL4, PIK3CA, KLRC1, GBX2, DCST1, CCDC22, CHRNB3, NACC2, FBXL4, POU1F1, GLIS1, LIG3, TRIM63, HCST, MS4A8, CD163, RTF2, HAO2,
ERI2, GALNTL6, CBLN4, SAFB, MEGF9, DENR, TFF2, SFR1, SIRT1, CRACR2B, SLC25A22, ANKRD34B, LOXL4, SERPINA9, MANEAL, CRAMP1, SST, LMF1, GBX1, ABCC5, SYTL2, CITED1, YEATS2, LRRC34, ETV1,
PRUNE1, HTR7, MAGEL2, NTS, TPX2, HNRNPH3, GPR183, CNTNAP1, INSL6, CASS4, GIMAP6, PPP3R1, IMPG1, SOAT1, CPM, CLCA2, TPRG1, ACTL7A, SCP2D1, SMYD2, GIT2, PHF10, CAV3, PXMP2, MYO9B,
ECI1, CPEB1, GALNTL5, CHRNA2, CALB1, EXOC4, SVOPL, SPACA7, NPL, CLDN7, MAGI2, KLRD1, KRTAP4-8, CLIC1, CADPS2, PDE7B, UNCX, SUN3, SRGAP1, MID1IP1, CST5, VPS4A, ECHDC2, SPSB1, MLF1,
TMPRSS11F, CCR8, IQCF1, SCN1B, ARMC12, GPR27, OPLAH, POGK, WFIKKN1, GTF2F2, IL21, RAD23A, LRP1B, SEC23A, TMEM215, HEMGN, HIC1, AIMP1, SERPINB7, SLC12A5, TMEM184A, LMO1, DCUN1D2, CBX8, ABHD17C,
IL18BP, PRKCQ, TRIM27, SHOX2, TDRD9, CPVL, SYT12, TRAM1, SLC23A3, KLK7, FBLN5, EDA2R, MAT2B, ENTPD5, POPDC3, BRAF, DCDC2C, RNF141, FBXL13, SLC44A1, DCAF5, CENPB, GLOD5, AKAP11, PCDHA12,
SMC1A, TMEM202, TBC1D21, ARL3, CYTH4, SLC24A4, TRPC6, HCN1, SLC35D1, KMT5C, EEF1D, ERGIC1, VAMP2, HOXA2, BARHL2, TECRL, RBM11, NUTM1, TTC9B, KRT27, FAM151A, HARBI1, ZFP30, DCLK1, FAM217A,
AXDND1, NPY2R, ADSS2, ACOT1, CD8B, SSTR1, IGSF10, RNASE1, GOLGA7, ASCC3, NKX2-6, CAT, CXCL16, ASPRV1, ADAM20, ABHD13, LARS1, LEFTY2, MPHOSPH10, NUP85, RYR1, TIMD4, ISG20, FBL, LOC729800,
DSCAML1, MST1, GPR171, CATSPER3, CXCL14, GHRH, LRRC69, CCDC85B, S100A4, ODAD2, ALDH3A1, BPIFC, GAPVD1, AIFM1, ZMYND15, BHLHE22, RARA, TRIM40, GCNT7, CCDC81, RADIL, FKBP3, ABCA6, PIMREG, HERC1,
RESP18, CDK9, TMEM225, DGKE, ADAMTS12, TMPRSS15, TAS2R1, ROGDI, ATPAF1, NTSR2, SHKBP1, NTF4, CXCL10, DYDC1, CLIC5, FHAD1, SPAG6, HSF2, MBD5, SPATA19, TMOD1, KRTDAP, ZNF24, MYH8, LIPN,
TMPRSS11A, TVP23B, PPIP5K2, CRH, IL12A, CNMD, PIGH, CHRM3, PLEKHG4, TMEM52B, HMGB4, DPH6, LRRN2, BCAR3, MPP4, CSRNP1, AP1S3, GDPGP1

Decreased expression (197):
VASP, APBA1, TTC13, ABCC6, ENTPD3, RBM10, DIO1, ARFRP1, GPR151, LRRC39, RNF6, UBE4B, APOBEC1, RPE, RNF13, LCT, ODAD4, COL10A1, TCEANC, GLIPR1L1, PITPNM2, MYO1H, CXCL6, MAP3K4, FOXO1,
DACT3, DEAF1, SUCLG2, FSHB, MATN2, HESX1, MPO, ACTR10, AGR2, ELFN2, PODXL2, MRAP2, FABP6, PALS1, EBPL, EFCAB6, MDM2, ZNF598, TNFRSF21, KCNJ4, PGF, NELFA, PARP1, OLFM4, EPHA8,
CD2, UBE2K, CLEC12B, SLC25A51, RAB8A, CDH17, PIP4P1, REC8, NAF1, INHBA, NCMAP, PAMR1, ZNF546, MTMR10, CTSD, PLEKHG5, HMGB2, ZBTB1, MOGAT2, PTF1A, DHX35, RSPO1, INPP5E, MAPKBP1, GORASP1,
NR0B1, CXCR4, SPINK1, SFRP1, STK40, SKA1, GPR149, RECQL, SLC6A3, IL3RA, CDR2L, PABPC1, KLK9, POMT1, SNTA1, LZTS2, LAS1L, NEB, CTSG, MYMK, CNOT3, ERMARD, COQ7, CRYBG2, NXPH2,
SPIN4, FNDC3A, CLEC4F, FGFRL1, SH3RF2, ARHGAP9, TGM5, MME, LIN28A, CRABP1, PRPF8, AZGP1, SCNN1G, NAALADL1, MMP13, ADGRF4, HOXC4, GNA14, ABCA4, GLIPR1L2, PIN4, ARID3A, GPR35, TMEM119, ZNF746,
IK, RAB39A, ENAH, TBCK, GUCY2D, AMTN, RGS13, CNGB3, PCBD1, TMEM168, CRYGN, AGMO, VIL1, CDC6, ZDHHC18, KAZN, SEC14L5, SMYD5, BLTP2, FGL1, CYP39A1, RERG, ZDHHC23, TFPI2, PPIL2,
GDPD2, ATP5F1C, NEXN, LPAR6, NUFIP2, KCNN4, EGFLAM, RASGRP4, TYW1, GLG1, GNB2, GPS2, PPAN, AEBP1, PFN2, KCNIP4, PABPN1, KIF3C, GZMK, KLHL42, AURKC, HEPHL1, WHR1, NPFF, VSIG1,
PRADC1, CIAO2A, SERPINA6, MYL2, SPHKAP, GLRX, SEPHS1, MROH2B, RND3, CEP70, PCDHB4, SHROOM1, GXYLT2, NINJ2, SOWAHA, MTPN, TSGA13, ASXL3, CSF1, ACOX1, THBS3, NTSR1
